Organism: Homo sapiens
Source: Enrichr library LINCS L1000 Chem Pert
Set type: genes differentially expressed after treatment with a drug or compound
Resource: https://clue.io/

Up-regulated or higher (62):
ACKR3, ADIRF, AGT, AIF1, AKR7A3, ANGPTL2, ASPN, ATF3, BHLHE40, C1orf54, C1R, CADM1, CAPG, CCN2, CD93, CDC50B, CFI, CH25H, CHI3L1, COL11A1, COL9A3, ECM1, EGR1, EGR3, ENPP2,
FOSB, GADD45B, GPNMB, GPR183, GRIA2, H2BC4, HEG1, IDH2, IFI6, IGFBP7, KCNMA1, LAMP2, LGALS3BP, MEIS2, MINDY1, NDUFA13, NGRN, NR4A1, NR4A2, NR4A3, OGFOD3, PBLD, PIGT, PLOD2, PTGS1,
QPRT, SCD, SDC2, SERPINA1, SERPINE1, SFRP4, SMYD3, SNHG32, STC2, SULF1, TTC3, VEGFA

Down-regulated or lower (49):
- CXCL5 (C-X-C motif chemokine ligand 5)
- KRT5 (keratin 5)
- LUC7L3 (LUC7 like 3 pre-mRNA splicing factor)
- BRCA1 (BRCA1 DNA repair associated)
- GLRX (glutaredoxin)
- ALDH1A1 (aldehyde dehydrogenase 1 family member A1)
- CEACAM6 (CEA cell adhesion molecule 6)
- DNAJA1 (DnaJ heat shock protein family (Hsp40) member A1)
- MALL (mal, T cell differentiation protein like)
- METTL3 (methyltransferase 3, N6-adenosine-methyltransferase complex catalytic subunit)
- IGFBP4 (insulin like growth factor binding protein 4)
- DCK (deoxycytidine kinase)
- PPP3CA (protein phosphatase 3 catalytic subunit alpha)
- VCAN (versican)
- HNRNPU (heterogeneous nuclear ribonucleoprotein U)
- POP4 (POP4 ribonuclease P/MRP subunit)
- DNAJB1 (DnaJ heat shock protein family (Hsp40) member B1)
- ATP8A1 (ATPase phospholipid transporting 8A1)
- NUP88 (nucleoporin 88)
- GCLM (glutamate-cysteine ligase modifier subunit)
- HMOX1 (heme oxygenase 1)
- VRK1 (VRK serine/threonine kinase 1)
- PTPN12 (protein tyrosine phosphatase non-receptor type 12)
- CRLF3 (cytokine receptor like factor 3)
- RAPGEF2 (Rap guanine nucleotide exchange factor 2)
- IRS2 (insulin receptor substrate 2)
- AKR1B10 (aldo-keto reductase family 1 member B10)
- SERPINB3 (serpin family B member 3)
- YBX3 (Y-box binding protein 3)
- MMP7 (matrix metallopeptidase 7)
- S100A7 (S100 calcium binding protein A7)
- C1orf116 (chromosome 1 open reading frame 116)
- BAG3 (BAG cochaperone 3)
- CHORDC1 (cysteine and histidine rich domain containing 1)
- LTF (lactotransferrin)
- KRT7 (keratin 7)
- CCDC86 (coiled-coil domain containing 86)
- RBM47 (RNA binding motif protein 47)
- TSPYL5 (TSPY like 5)
- SACM1L (SAC1 like phosphatidylinositide phosphatase)
- KYNU (kynureninase)
- OPN3 (opsin 3)
- ARHGAP29 (Rho GTPase activating protein 29)
- CCNB2 (cyclin B2)
- HSPA8 (heat shock protein family A (Hsp70) member 8)
- RARRES1 (retinoic acid receptor responder 1)
- TBC1D4 (TBC1 domain family member 4)
- ALDH3A1 (aldehyde dehydrogenase 3 family member A1)
- POLE2 (DNA polymerase epsilon 2, accessory subunit)

Gene list: LJP007 A549 24H-OTSSP167-0.37
